# Bromisovalum-250 mg/kg in Corn Oil-Rat-Kidney-5d

Organism: Rattus norvegicus
Source: Enrichr library DrugMatrix
Set type: genes differentially expressed in rat or human cells and tissues after a compound
Resource: https://ntp.niehs.nih.gov/drugmatrix/

Up-regulated or higher (267):
Ctsl, Bend5, Pnrc1, Tob2, Aoc3, Hipk2, Jmjd1c, Rbm25l1, Xylb, Lrp2, Asic3, P4ha1, Papola, Chd4, Lrp6, Wbp1l, Galnt2, Cxxc5, Mag, Tnf, Isg20l1, Rabl6, Prelid1, Pgap2, Dusp2,
Top1, Lman1, Alpk3, Add3, Acta2, Csde1, Sert1, Cdc42, Asxl1, Ppargc1a, Kmt5a, Ccng1, Gapvd1, LOC682217, Camk2n1, Spon1, Popdc2, Dapk1, Ppp3ca, Pdpk1, Mgll, Tcf4, Oxr1, Casr, Gpatch8,
Abcc4, Copz1, Capn15, Fos, Sertad2, Faap24, Irf2bpl, Avpr2, Vdr, Kmt2e, Plaa, Adipor2, Abtb2, Cox5a, Creg1, Mtdh, Vapb, Espn, Nt5e, Scn4a, Camk2g, Abi1, Agtrap, Hectd1, Tsn,
Trio, Cdk19, Srrm2, Atp2b1, Usp7, Nfib, Qki, Mau2, Map3k12, Cyp26b1, Ube2g1, Nr2f2, Hspa5, Psma4, Cavin1, Gstm1, Gsta3, Trrap, Txnip, Pcmtd2, Pum1, Zeb1, Rpp14, Banf1, Klf4, Dyrk2,
Usp2, Klf7, Stt3b, Brd2, Ghdc, Sppl2a, Glul, Trappc5, Loxl2, Bmpr1a, Slc7a12, Eps8, Sc5d, Atp6v1a, Uty, Akap4, Slc25a30, Kdm5b, Bach1, Pld2, Mpp1, Mef2a, Ccdc86, Smad5, Inhbe,
Pecr, Cblb, Adap2, Klf9, Purb, Ca3, Wipf1, Klf6, Serpini2, Pals1, Dao, Wdfy1, Ibsp, Rnls, Ybx1, Maf, Bmpr2, Ccnt2, Pabir1, Zfp354a, Ipmk, Ddx6, Cdkn1c, Hrg, Glod5,
Perp, Plagl1, Abcb10, Enpp1, Cbx6, Rbms3, Prlr, Hao2, Prph, Cpne3, Rai14, Nptxr, Slc22a12, Cipc, Nnat, Cideb, Zfp462, Mrpl18, Tmed7, Rcor1, Clic2, Nsmaf, Pdlim5, Stx7, Anp32a,
Tacr1, Chd7, Rab8b, Mgat3, Rassf5, Lamp2, Adi1, Eif3a, Atp6v1c1, Magt1, Galm, Kcna2, Plpp3, Zbtb7a, Paics, Pts, Cpd, Klhl42, Tsc22d2, Pdp2, Msl2, Gpr21, Abcc1, Zcchc7, Pkd2,
Enpp2, Med1, Sars1, Mxd4, Stat3, Gldc, Nlgn2, Acsl1, Gsta2, Tsc22d4, Alcam, Ints13, Ak3, Myo9b, Adora3, Mrpl45, Dst, Chst10, Vps51, Dgkg, Zfp36l1, Csad, Slc4a1, Mrps5, Msi2,
Psmd4, Cyp51, Pgap6, Slc17a5, Arhgef12, Tpp1, Yme1l1, Mmp2, Znrf1, Hip1, Bcr, Mrpl43, Syt17, Secisbp2l, Cul3, Ddx24, Zfp36, Dusp7, Acp2, Nf1, Ahdc1, Wdr37, Cisd2, Ppp4r3a, Src,
Ednrb, Foxa3, Palm2akap2, Pxmp4, Cdc50a, Desi2, Cd47, Baat, Nup214, Slc4a4, Mtmr9, Itm2c, Hmga2, Tor1aip1, Gda, Pdia3

Down-regulated or lower (333):
Aadat, Abhd14b, Acaa2, Acadl, Acadm, Acox1, Acsl4, Acss2, Acy1, Adss2, Auh, Agrn, Ahcy, Akr1a1, Aldh6a1, Ankrd13c, Anp32e, Anpep, Anxa1, Anxa5, Ap2m1, Apcs, Apeh, Apoo, Aspa,
Atp1b1, Atp5f1a, Atp5f1c, Atp5f1d, Atp5mc1, Atp5mc2, Atp5mc3, Atp5pb, Atp5po, Atp6ap2, Bcap31, Bkgd, Bri3, Btf3, C18h18orf32, C1qbp, Calb1, Calm2, Calm3, Cd63, Cd74, Cdh1, Cdo1, Cela1, Ces1c,
Chchd3, Chd1l, Chpt1, Churc1, Cib1, Cisd1, Cisd3, Clpx, Cltc, Cltrn, Cmbl, Cmpk1, Cndp1, Cnn3, Coa5, Col4a1, Col4a5, Comt, Cops4, Cox7a2l, Cox7b, Cryab, Cryz, Csrp1, Cstb,
Cth, Cubn, Cxcl12, Cyb5a, Cycs, Dcxr, Ddc, Decr1, Defb1, Degs1, Dhrs3, Dio1, Dnpep, Dpp4, Dram2, Dstn, Eci3, Eef1b2, Egf, Eif3h, Eif4a1, Eif4g2, Eif5, Emc3, Enpep,
Epcam, Ethe1, Etnk1, Ezr, Fbln5, Fbp1, Fbxo9, Fh, Fhl1, Fmc1, Fmo1, Fmo3, Fth1, Fuca1, Fuom, Fxyd2, G0s2, Galnt11, Gamt, Gatm, Gc, Gclc, Gclm, Gdi2, Ggh,
Glb1, Gnb1, Gpx3, Grhpr, Grpel1, Gspt1, Gstp1, Guk1, Haao, Hacl1, Hadh, Hadhb, Hdac6, Higd2a, Hmgn1, Hnmt, Hprt1, Hsbp1, Hspa8, Hspe1, Iah1, Id3, Idh3g, Igfbp5, Ing4,
Itpa, Ivns1abp, Jun, Kgd4, Khk, Kiaa1191, Klk1b3, Pnp, Krt7, Lactb2, Lamtor1, Ldha, Ldhal1, Ldhb, LOC103690178, LOC690109, Lrpap1, Lyz2, Macroh2a1, Maf1, Mat2b, Mccc1, Mcee, Mcrip2, Mdh2,
Mesd, Mgat4b, Mgp, Micos10, Mif, Mpc1, Mrfap1, Mrpl28, Mrpl53, Mrps12, Mrps23, Mrps25, Mrps33, Mrps35, Msrb1, Mtmr6, Myh9, Nat8f3, Ndfip1, Ndufa3, Ndufa5, Ndufaf3, Ndufb10, Ndufb11, Ndufb5,
Ndufb8, Ndufs7, Nherf1, Nit1, Nit2, Nme2, Nnt, Nrep, Nudt4, Odc1, Osgin1, Ostf1, Oxa1l, Pacc1, Pah, Pbld1, Pccb, Pck1, Pex5, Pfdn5, Pgam1, Pgrmc1, Phb2, Phpt1, Pkig,
Plac8, Plpbp, Plrg1, Pnpla2, Ppp1cb, Ppp1cc, Prdx1, Prdx2, Psma1, Psmb3, Psmb7, Psmc4, Psmc5, Psme1, Pttg1ip, Rab11a, Rab17, Rab29, Rack1, Rbm39, Rbp1, RGD1561181, RGD1564906, Rheb, Rida,
Rpl10, Rpl12, Rpl23, Rpl29, Rpl32, Rpl39, Rps11, Rps15, Rps17, Rps19, Rps20, Rps3a, Rps6, Rps8, Rpsa, Rraga, RT1-Da, Rtcb, Samm50, Sar1b, Scoc, Sdhb, Sdhd, Sec22b, Selenbp1,
Selenof, Selenop, Sephs2, Serf2, Serp1, Slc19a1, Slc22a18, Slc22a2, Slc25a3, Slc37a4, Slc3a1, Slco1a1, Smagp, Smim7, Smpd1, Snw1, Snx3, Snx5, Sod1, Sostdc1, Sparc, Spcs3, Spp1, Spp2, Sptbn1,
Srsf5, Stmn1, Sub1, Taldo1, Tbca, Tcp1, Tff3, Tgoln2, Thnsl2, Tmem14c, Tmem256, Tmlhe, Tprg1l, Tpt1, Tspan3, Tst, Txn1, Uba2, Umod, Uqcrc2, Uqcrh, Use1, Uso1, Vdac2, Vdac3,
Vmp1, Vps29, Washc3, Wbp2, Wdr1, Wdr13, Wls, Zfand6
